Organism: Homo sapiens
Source: Enrichr library LINCS L1000 Chem Pert
Set type: genes differentially expressed after treatment with a drug or compound
Resource: https://clue.io/

Up-regulated or higher (99):
- IFI30 (IFI30 lysosomal thiol reductase)
- KRT19 (keratin 19)
- CEACAM7 (CEA cell adhesion molecule 7)
- PBX1 (PBX homeobox 1)
- CHI3L1 (chitinase 3 like 1)
- GSPT2 (G1 to S phase transition 2)
- LXN (latexin)
- GSTP1 (glutathione S-transferase pi 1)
- SQSTM1 (sequestosome 1)
- HP (haptoglobin)
- CTSK (cathepsin K)
- C1RL (complement C1r subcomponent like)
- SELENBP1 (selenium binding protein 1)
- SCCPDH (saccharopine dehydrogenase (putative))
- FOXO1 (forkhead box O1)
- CFI (complement factor I)
- C1QB (complement C1q B chain)
- CAPN3 (calpain 3)
- MTUS1 (microtubule associated scaffold protein 1)
- GPM6B (glycoprotein M6B)
- TST (thiosulfate sulfurtransferase)
- ORAI3 (ORAI calcium release-activated calcium modulator 3)
- TCN1 (transcobalamin 1)
- CD93 (CD93 molecule)
- NEFM (neurofilament medium chain)
- PLXND1 (plexin D1)
- CYP2B7P (cytochrome P450 family 2 subfamily B member 7, pseudogene)
- CTSA (cathepsin A)
- ISOC1 (isochorismatase domain containing 1)
- MAGED2 (MAGE family member D2)
- C1QA (complement C1q A chain)
- FPR1 (formyl peptide receptor 1)
- FGG (fibrinogen gamma chain)
- PRAF2 (PRA1 domain family member 2)
- UCHL1 (ubiquitin C-terminal hydrolase L1)
- SERPINF1 (serpin family F member 1)
- CD163 (CD163 molecule)
- DHRS1 (dehydrogenase/reductase 1)
- ALOX5 (arachidonate 5-lipoxygenase)
- VAT1 (vesicle amine transport 1)
- DAB2 (DAB adaptor protein 2)
- MAF (MAF bZIP transcription factor)
- HMOX1 (heme oxygenase 1)
- DHCR24 (24-dehydrocholesterol reductase)
- NAV2 (neuron navigator 2)
- ME2 (malic enzyme 2)
- MAGED1 (MAGE family member D1)
- CADPS2 (calcium dependent secretion activator 2)
- SULT1A2 (sulfotransferase family 1A member 2)
- CRABP2 (cellular retinoic acid binding protein 2)
- ISLR (immunoglobulin superfamily containing leucine rich repeat)
- AHNAK2 (AHNAK nucleoprotein 2)
- TNS1 (tensin 1)
- SERPINA3 (serpin family A member 3)
- TUBA1A (tubulin alpha 1a)
- CYFIP2 (cytoplasmic FMR1 interacting protein 2)
- SLC67A1 (solute carrier family 67 member 1)
- TPP1 (tripeptidyl peptidase 1)
- ATP9A (ATPase phospholipid transporting 9A)
- CES1 (carboxylesterase 1)
- CEACAM6 (CEA cell adhesion molecule 6)
- BEX4 (brain expressed X-linked 4)
- S100A9 (S100 calcium binding protein A9)
- SVIL (supervillin)
- RNASE1 (ribonuclease A family member 1, pancreatic)
- CFB (complement factor B)
- MSRB2 (methionine sulfoxide reductase B2)
- DPYSL3 (dihydropyrimidinase like 3)
- VCAN (versican)
- GSTA4 (glutathione S-transferase alpha 4)
- TXNL4B (thioredoxin like 4B)
- EIF5A (eukaryotic translation initiation factor 5A)
- ALDOA (aldolase, fructose-bisphosphate A)
- LTF (lactotransferrin)
- NEAT1 (nuclear paraspeckle assembly transcript 1)
- SELENOP (selenoprotein P)
- PAPSS2 (3'-phosphoadenosine 5'-phosphosulfate synthase 2)
- TMT1A (thiol methyltransferase 1A)
- C4BPA (complement component 4 binding protein alpha)
- MVP (major vault protein)
- FTH1 (ferritin heavy chain 1)
- NRN1 (neuritin 1)
- SULT1A1 (sulfotransferase family 1A member 1)
- PLIN2 (perilipin 2)
- MEF2C (myocyte enhancer factor 2C)
- CD14 (CD14 molecule)
- QPRT (quinolinate phosphoribosyltransferase)
- C14orf132 (chromosome 14 open reading frame 132)
- F13A1 (coagulation factor XIII A chain)
- GLUL (glutamate-ammonia ligase)
- TIMP1 (TIMP metallopeptidase inhibitor 1)
- EFEMP2 (EGF-like fibulin extracellular matrix protein 2)
- NUPR1 (nuclear protein 1, transcriptional regulator)
- MDK (midkine)
- FN1 (fibronectin 1)
- PJA2 (praja ring finger ubiquitin ligase 2)
- TCEAL4 (transcription elongation factor A like 4)
- CYBA (cytochrome b-245 alpha chain)
- MAOB (monoamine oxidase B)

Down-regulated or lower (43):
- ALDH1A3 (aldehyde dehydrogenase 1 family member A3)
- AMIGO2 (adhesion molecule with Ig like domain 2)
- AQP3 (aquaporin 3 (Gill blood group))
- AREG (amphiregulin)
- C1QTNF3 (C1q and TNF related 3)
- CA2 (carbonic anhydrase 2)
- CCN1 (cellular communication network factor 1)
- CEMIP2 (cell migration inducing hyaluronidase 2)
- CHAC1 (ChaC glutathione specific gamma-glutamylcyclotransferase 1)
- CLPX (caseinolytic mitochondrial matrix peptidase chaperone subunit X)
- DSE (dermatan sulfate epimerase)
- DUSP2 (dual specificity phosphatase 2)
- EED (embryonic ectoderm development)
- EGR3 (early growth response 3)
- EIF5A (eukaryotic translation initiation factor 5A)
- EPHA3 (EPH receptor A3)
- FCER1A (Fc epsilon receptor Ia)
- FGFBP1 (fibroblast growth factor binding protein 1)
- FOSL1 (FOS like 1, AP-1 transcription factor subunit)
- H2AC8 (H2A clustered histone 8)
- IGFBP3 (insulin like growth factor binding protein 3)
- IL13RA2 (interleukin 13 receptor subunit alpha 2)
- JUNB (JunB proto-oncogene, AP-1 transcription factor subunit)
- KLK5 (kallikrein related peptidase 5)
- LSM1 (LSM1 homolog, mRNA degradation associated)
- MAFF (MAF bZIP transcription factor F)
- MAMLD1 (mastermind like domain containing 1)
- MPPED2 (metallophosphoesterase domain containing 2)
- NR1H2 (nuclear receptor subfamily 1 group H member 2)
- POLE2 (DNA polymerase epsilon 2, accessory subunit)
- PRPF4 (pre-mRNA splicing tri-snRNP complex factor PRPF4)
- RGS2 (regulator of G protein signaling 2)
- RPS6KA1 (ribosomal protein S6 kinase A1)
- RRP12 (ribosomal RNA processing 12 homolog)
- RTN1 (reticulon 1)
- SERPINB2 (serpin family B member 2)
- SH3BP4 (SH3 domain binding protein 4)
- STK17A (serine/threonine kinase 17a)
- TFPI2 (tissue factor pathway inhibitor 2)
- TFRC (transferrin receptor)
- TGFBR2 (transforming growth factor beta receptor 2)
- TNFRSF11B (TNF receptor superfamily member 11b)
- ZMYM2 (zinc finger MYM-type containing 2)

Set: LJP007 A375 24H-ibrutinib-10
